# Calcifediol

Organism: Homo sapiens
Source: Enrichr library LINCS L1000 Chem Pert Consensus Sigs
Set type: genes differentially expressed after treatment with a drug or compound
Resource: https://maayanlab.cloud/sigcom-lincs/#/Download

Up-regulated or higher (247):
ACD, ACP6, ADGRE5, ADIRF, ADORA2B, ADRB2, AGRN, AGTR1, AHNAK2, AKR7A2, ALDH3A1, ALDH3A2, ALDH4A1, ALOX5, AMIGO2, ANOS1, AOPEP, APOD, AQP3, ARG2, ARPP19, ASPSCR1, ATG3, BIK, C1QA,
C1QB, C2CD2, CACNA1D, CALB1, CARD10, CD320, CDC42EP4, CEMIP, CHMP4A, CHN1, CIAO3, CLIC5, CLU, COA3, COL4A3, CRYBG1, CSRP2, CST1, CST6, CTNND1, CTPS1, CX3CL1, CXCL10, CXCL9, CYFIP2,
CYP4B1, DACH1, DDX3Y, DEFA5, DEFA6, DHRS2, DOCK4, DPEP1, EIF1AY, EMP2, EPHA2, EPHX1, ERBB2, ERG, ETHE1, FAM107A, FANCL, FASN, FBN2, FCGBP, FCGR2A, FGF13, FOXD1, GABRE, GAP43,
GCHFR, GDF15, GPD1L, GPM6A, GPRC5A, GPX2, GTF2IRD1, HEY1, HMGCS1, HMGN4, HPCAL1, HYAL1, ID1, ID3, IFT27, IGFBP4, INHBB, INPP5F, IRS2, ISLR, ITGB4, ITPKB, KCNJ2, KCNMA1, KCNN4,
KDM5D, KIF5C, KLK10, KLK11, KRT18, L1TD1, LAMB1, LHFPL2, LIMCH1, MAGEA3, MAGEA6, MAMLD1, MDK, MET, MICALL1, MID1, MKNK1, MLPH, MRPL12, MRPL58, MSLN, MT1G, MT1X, MT2A, MYH11,
MYO1E, MYO5C, NDP, NDRG4, NDUFA3, NDUFS6, NEBL, NEK3, NETO2, NR2F1, NRIP1, NUDT4, NUP85, NXN, OSBPL10, P4HTM, PATZ1, PCCB, PCGF2, PCP4, PDE2A, PDE8B, PDGFC, PDGFRA, PDLIM4,
PIK3C2B, PKIG, PLAAT3, PLAT, PLAU, PLCB1, PLLP, PLPP2, PLPP3, PLPPR1, PMP22, POLE2, POLG2, POLR2I, PRKCA, PRPS2, PRPSAP1, PRUNE1, PTGDS, PTK2, PTPRO, RAB13, RAB15, REG1B, REG3A,
RFC5, RIN2, RIOX2, RNASE1, RNF167, RNF43, RPL10, RPS4Y1, RUBCNL, S100A2, SAMD4A, SCNN1A, SEMA3B, SEMA5A, SERPINA1, SERPINB6, SGPL1, SHB, SHISAL1, SIGMAR1, SIK1, SLC12A2, SLC16A5, SLC25A11, SLC25A13,
SLC48A1, SLCO4A1, SMS, SMYD3, SNCAIP, SNF8, SORD, SOX9, SPP1, ST6GAL1, STC2, STOML2, STXBP1, STXBP2, SULF1, SYBU, SYNM, TARBP1, TBL1X, TCIM, TCN2, TFF1, TGFBI, TGM2, TIMM9,
TLR2, TLR4, TM4SF1, TMX4, TNS3, TOP2A, TPM4, TRAF5, TRIM16, USP9Y, VEGFA, VSIG4, VSNL1, WBP2, WWTR1, ZBED2, ZEB1, ZNF185, ZNF302, ZNF331, ZNF532, ZNF586

Down-regulated or lower (240):
ABAT, ABCA8, ABHD3, ACSM3, ACTA1, ADAM28, ADD3, ADH1B, ADIPOQ, ADM, AKR1C2, AKR1C3, ALAS2, ALG8, ANKRD11, ANXA10, ARG1, ARHGAP45, ARMCX2, ARPC1B, ASCL1, ASPN, ATP2B4, ATP5F1B, ATP5F1C,
BAD, BCL11B, BHLHE41, BID, BTG1, BZW2, CA2, CAPRIN1, CCL5, CCR7, CCT8, CD36, CD48, CD52, CD8A, CDK5R1, CDKN1A, CDS1, CFB, CHCHD2, CILP, CITED2, CKS2, CLEC2B, COL18A1,
COL3A1, COL4A5, COL5A1, COPB1, COQ10B, CP, CPVL, CRABP1, CTR9, CTSG, CTSV, CTSZ, CXCL14, CXCL8, CYB561, CYB5R1, CYBA, CYBB, CYCS, DAPK1, DCN, DDB1, DDX21, DEFA4, DHDDS,
DIPK1A, DLK1, DNAJA3, DNAJB4, DNAJB9, DPT, DYRK3, EIF5A, EIF5B, ELANE, ELL2, ENAH, ERGIC2, ERO1A, ETS1, EXPH5, EXT1, F2RL1, FABP4, FAM117A, FCN1, FDX1, FHL1, FMO2, FOS,
FOXO4, FXYD5, G0S2, GCNT3, GHITM, GLA, GLG1, GLIPR1, GOLT1B, GRB14, GSTA1, GYPC, HBB, HBD, HECA, HIGD1A, HMGN5, HP, HSPB6, HTATIP2, IER3, IFI16, IFI6, IFITM1, IGF1,
IGF2BP3, IKZF1, IL6ST, IRF4, ITGA4, ITGB2, ITM2A, KIAA0753, KLF13, KLF6, KRAS, KRT23, LBP, LEF1, LPXN, LRCH4, LSP1, LST1, LTF, LY96, LYZ, MAN2A1, MAP1LC3B, MAP3K7CL, MARCKS,
MEF2C, MICB, MLXIP, MS4A12, MSX1, MYO1F, NBPF10, NMT2, OAT, OPTN, ORM1, OXTR, PAK1, PCDH9, PDGFD, PDLIM3, PDZK1, PF4, PIK3R1, PLA2G15, PLIN2, PLPPR4, PMAIP1, PON3, POSTN,
PPIF, PPIG, PRG2, PRKACB, PRKAR2B, PROM1, PRTN3, PSMA1, PTGIS, PTHLH, RAD23B, RASGRP2, RBP1, RCBTB2, RGS10, RGS5, RIDA, RIOK3, RNASET2, RNF10, RNF11, RRP8, RRS1, RUNX3, SCGB2A1,
SELENOP, SERINC1, SERPINB2, SKAP2, SLC18A2, SLC4A1, SLC75A1, SNAI2, SPARC, SRC, SRPX, SS18, STEAP1, STX3, TALDO1, TBCC, TCEAL9, TENT5A, TF, TFPI, TGFB1, TGFBR3, THAP12, THBS2, TM9SF3,
TMED9, TMEM45A, TNFRSF12A, TNFRSF17, TRA2A, TRIM22, TUBB2A, TXNDC9, TXNL4B, USP47, VTCN1, WFDC2, YES1, ZNF281, ZNF394
